Gene list: Genes Down-Regulated By 1.0 Mg/Kg PDE10A Inhibitor In Cortex Of HdhQ175 Mice GSE89505
Species: Mus musculus
Database: Enrichr library HDSigDB Mouse 2021
Study: GSE89505
Set type: gene signatures collected for Huntington's disease research
Resource: https://www.hdinhd.org/

Genes (46):
Scand1, Psmb11, Zcchc13, Mc2r, Npffr1, Ptpn18, C2cd4a, Rab38, Glipr1, Tmprss11a, Ccdc180, Skor1, Cfap77, H2bc6, Brip1, Mmp8, Muc19, Galnt2, Tmem114, Cma1, C2cd4d, Cfap161, Unc5cl, Fam187b, Ildr1,
Acp5, Ntng1, Slfnl1, Rp1l1, Tbx5, Ttll6, Sppl2c, Lactbl1, Dmrta2, Tpsb2, Vax1, Mafa, Prss27, Wnt8a, Egr4, Ly6g6f, Sack1g, C3, Nkpd1, Atp6v1b1, Gc
